# LJP005 HS578T 24H-radicicol-3.33

Organism: Homo sapiens
Source: Enrichr library LINCS L1000 Chem Pert
Set type: genes differentially expressed after treatment with a drug or compound
Resource: https://clue.io/

Up-regulated or higher (108):
RPL38 CCL20 CCNB2 CKS2 OLFM1 DNAJA1 PLA2G2A DLGAP5 DNAJB1 ROBO1 OBSL1 ZNF467 FGF13 S100A9 HSPA8 CDK19 PECR SELENBP1 HSPA1A NEFH PTGDS PBK SORD EMP2 NEBL
CES1 PUDP SPR GLUL SMAD3 HSPD1 UCHL1 GPX3 CST3 HMMR GLDC YKT6 CCNG1 JMJD6 SELENOP CLU PAK4 PIK3R3 CXCL13 CXADR MAOA ITM2C HMGB2 HACD3 KIF20A
KDM5B SEC24A CXCL5 TSPAN13 CHORDC1 SCUBE2 TMEM97 P4HA2 USP7 JADE2 BEX1 NHERF1 RAB13 SLC5A3 NQO1 PLK1 ASS1 BUB1 UBE2C ADI1 AUTS2 S100A8 TOP2A ABCC4 CKAP2
NUSAP1 HSPH1 MAGED1 PTTG1 NEDD4L CITED2 AQP3 MLLT11 LTF CHI3L2 PTPRN2 ASCL1 CRYZ NME4 PEG3 TENT5A TYRP1 SELL GPR143 HBB AURKA CCNG2 ARG1 GNAL SLC2A3
NDRG1 ASPM RPL37A BAG3 EPHX1 KPNA2 HEY1 HINT1

Down-regulated or lower (98):
- AKAP12 (A-kinase anchoring protein 12)
- ALDH1A1 (aldehyde dehydrogenase 1 family member A1)
- ALDH1A3 (aldehyde dehydrogenase 1 family member A3)
- AMDHD2 (amidohydrolase domain containing 2)
- AMIGO2 (adhesion molecule with Ig like domain 2)
- AREG (amphiregulin)
- ARHGEF2 (Rho/Rac guanine nucleotide exchange factor 2)
- ARL4C (ARF like GTPase 4C)
- BGN (biglycan)
- CARD10 (caspase recruitment domain family member 10)
- CCDC85B (coiled-coil domain containing 85B)
- CCN1 (cellular communication network factor 1)
- CCN2 (cellular communication network factor 2)
- CD24 (CD24 molecule)
- CD44 (CD44 molecule (IN blood group))
- CD55 (CD55 molecule (Cromer blood group))
- CD59 (CD59 molecule (CD59 blood group))
- CDC45 (cell division cycle 45)
- COL10A1 (collagen type X alpha 1 chain)
- COMP (cartilage oligomeric matrix protein)
- CRLF1 (cytokine receptor like factor 1)
- CYTH1 (cytohesin 1)
- DACT1 (dishevelled binding antagonist of beta catenin 1)
- DDX10 (DEAD-box helicase 10)
- DSE (dermatan sulfate epimerase)
- E2F2 (E2F transcription factor 2)
- EMP1 (epithelial membrane protein 1)
- ETV1 (ETS variant transcription factor 1)
- F2RL1 (F2R like trypsin receptor 1)
- FHL2 (four and a half LIM domains 2)
- FOSL1 (FOS like 1, AP-1 transcription factor subunit)
- FST (follistatin)
- GALE (UDP-galactose-4-epimerase)
- GALNT3 (polypeptide N-acetylgalactosaminyltransferase 3)
- GREM1 (gremlin 1, DAN family BMP antagonist)
- GUSB (glucuronidase beta)
- H1-0 (H1.0 linker histone)
- ID4 (inhibitor of DNA binding 4)
- IER3 (immediate early response 3)
- IGFBP3 (insulin like growth factor binding protein 3)
- INHBA (inhibin subunit beta A)
- KCNN4 (potassium calcium-activated channel subfamily N member 4)
- KLF4 (KLF transcription factor 4)
- KLF6 (KLF transcription factor 6)
- LAMA3 (laminin subunit alpha 3)
- LAMC2 (laminin subunit gamma 2)
- LIF (LIF interleukin 6 family cytokine)
- LIG1 (DNA ligase 1)
- LIMCH1 (LIM and calponin homology domains 1)
- MAP7 (microtubule associated protein 7)
- MCL1 (MCL1 apoptosis regulator, BCL2 family member)
- MCM3 (minichromosome maintenance complex component 3)
- MCM5 (minichromosome maintenance complex component 5)
- MCM6 (minichromosome maintenance complex component 6)
- MET (MET proto-oncogene, receptor tyrosine kinase)
- MMP7 (matrix metallopeptidase 7)
- MTCH2 (mitochondrial carrier 2)
- MTCL1 (microtubule crosslinking factor 1)
- MYO10 (myosin X)
- NT5E (5'-nucleotidase ecto)
- OLFM4 (olfactomedin 4)
- OSBPL10 (oxysterol binding protein like 10)
- PAWR (pro-apoptotic WT1 regulator)
- PDGFD (platelet derived growth factor D)
- PDLIM5 (PDZ and LIM domain 5)
- PHLDA1 (pleckstrin homology like domain family A member 1)
- PLAU (plasminogen activator, urokinase)
- PLN (phospholamban)
- POLD4 (DNA polymerase delta 4, accessory subunit)
- POLE2 (DNA polymerase epsilon 2, accessory subunit)
- POSTN (periostin)
- PPP2R3C (protein phosphatase 2 regulatory subunit B''gamma)
- PRSS2 (serine protease 2)
- PRSS3 (serine protease 3)
- PTGIS (prostaglandin I2 synthase)
- RAB2A (RAB2A, member RAS oncogene family)
- REG1A (regenerating family member 1 alpha)
- RFTN1 (raftlin, lipid raft linker 1)
- RRS1 (regulator of ribosome synthesis 1)
- S100A2 (S100 calcium binding protein A2)
- SEL1L3 (SEL1L family member 3)
- SERPINB5 (serpin family B member 5)
- SERPINB9 (serpin family B member 9)
- SERPINE1 (serpin family E member 1)
- SERPINE2 (serpin family E member 2)
- SFRP4 (secreted frizzled related protein 4)
- SHMT2 (serine hydroxymethyltransferase 2)
- SLCO1B3 (solute carrier organic anion transporter family member 1B3)
- STK38L (serine/threonine kinase 38 like)
- SULF1 (sulfatase 1)
- TFPI2 (tissue factor pathway inhibitor 2)
- THBS2 (thrombospondin 2)
- TIPARP (TCDD inducible poly(ADP-ribose) polymerase)
- TNFRSF12A (TNF receptor superfamily member 12A)
- TPM1 (tropomyosin 1)
- UPP1 (uridine phosphorylase 1)
- VEGFC (vascular endothelial growth factor C)
- VTCN1 (V-set domain containing T cell activation inhibitor 1)
